# GSE158431 5 V 7 PIOGLITAZONE MOUSE

Organism: Mus musculus
Source: Enrichr library RummaGEO DrugPerturbations 2025
Set type: genes differentially expressed after treatment with a drug or compound
Resource: https://rummageo.com/

Up-regulated or higher (264):
Aatf, Abcb1b, Abce1, Abo, Acot9, Actl7b, Ahctf1, Aldh1l2, Allc, Ambn, Ampd1, Arhgap40, Ascc3, Asns, Atad1, B3gnt5, Baz1a, Bcat1, Bmp8a, Bpifb2, Bud31, Cacybp, Camk1d, Carnmt1, Cct6a,
Cct8, Cebpz, Cep126, Cep83, Chchd4, Cmss1, Cnbp, Coq10b, Cpeb1, Cse1l, Cth, Ctps1, Cyp4x1, D130043K22Rik, Ddx10, Ddx18, Ddx21, Dgkk, Dhrs9, Dmtf1, Dmxl2, Dnajc2, Dock3, Dph5, Ebna1bp2,
Eea1, Eef1e1, Efcab8, Eif2b3, Eif2s2, Eif4ebp1, Eif4g2, Eif5, Elapor2, Elovl2, Elovl7, Eprs1, Erich6, Erlin1, Ermp1, Esd, Esf1, Fam185a, Farsb, Fdx2, Ftsj3, Gabrr1, Galnt3, Gars1, Gch1,
Gclc, Ggta1, Gjb4, Glipr2, Glis3, Cycs, Gnl3, Gpat3, Gpatch4, Gria2, Gtpbp4, Hao1, Heatr1, Heatr3, Hmcn2, Hsd17b12, Hsp90aa1, Hspa9, Hspd1, Hspe1, Hsph1, Htr5a, Iars1, Idh3a, Ifrd1,
Il13ra1, Il20rb, Ipo5, Ipo7, Iqcn, Itgae, Itgax, Itprid1, Kbtbd8, Kitl, Klhdc8a, Kpna1, Krt39, L2hgdh, L3mbtl1, Lancl3, Larp1b, Larp4, Lhfpl3, Lrtm3, Ltv1, Lvrn, Lyar, Mak16, Mars1,
Mars2, Mat2a, Mboat1, Mdn1, Mei4, Mlip, Mphosph10, Mthfd2, Mtm1, Myf6, Myh11, Myo7b, Naa15, Nars1, Ndufaf2, Ndufaf4, Neb, Nek10, Neto2, Nhp2, Nifk, Nip7, Nkrf, Noc3l, Nol8,
Nop56, Nop58, Npm1, Nppb, Nsun2, Nucleolin, Nup210l, Nupr1, Nxf3, Ola1, Orc2, Osmr, Otud6b, Pa2g4, Pdk4, Pdss1, Pdzk1, Peg10, Penk, Pfdn4, Piwil2, Plagl1, Plcxd2, Plek, Plek2,
Plet1, Pno1, Pnpt1, Polr3g, Ppa1, Ppat, Ppl, Prrg4, Prss22, Psat1, Psph, Ptcd3, Ptges3, Pum3, Pus7, Qrich2, Rab39b, Rabggtb, Rai14, Rars1, Rgs17, Rgs5, Rmp64, Rock2, Rpf2,
Rpp40, Rrp15, Rsl1d1, S100a10, Sanbr, Scn4a, Scoc, Simc1, Slc10a1, Slc1a4, Slc24a2, Slc30a1, Slc30a4, Slc35f4, Slc4a7, Slc7a11, Slc7a3, Slco2a1, Smyd1, Sptbn5, Spx, Sstr5, Stbd1, Steap1, Stip1,
Stpg3, Strap, Suv39h2, Sv2c, Syce1, Syncrip, Tac1, Taf4b, Tars1, Tbpl2, Tdrd5, Tex14, Tfpi2, Tfrc, Tgm6, Thumpd3, Timp1, Tma16, Tmed5, Tomm70a, Trpm6, Tsr1, Ttll2, Ttn, Uba6,
Uchl3, Ucp1, Umps, Usp48, Utp14a, Utp20, Vmp1, Wdr12, Wdr43, Wdr75, Xpot, Zbtb11, Zdhhc13, Zfp280c

Down-regulated or lower (1260):
Amdhd2, Apbb1, Adamts10, Bbs2, Dock6, Uvssa, Gabarap, Capn1, Stmp1, Echdc2, Add3, Wdr13, Grik5, Ndufv3, Tmc6, Plin3, Mst1r, Pcbd2, Slc16a7, P2rx6, Adgrg6, Wscd2, Ulk4, Tnfaip8, Plekhg1,
Rasl12, Pdgfrl, Fzd10, Fgf14, Lacc1, Eri3, Tep1, Calcoco1, Ptgfr, Fbln1, Prcp, Tmtc4, Echdc3, Cd180, Tmem255b, F13a1, Tmem200c, Sulf2, Loxl1, Spata6, Abcd1, Nacc2, Aire, Sdf2l1, Rhbdd3,
Plekha7, Ninj2, Tmem119, Pgghg, Pnck, Klhl13, Robo1, Slc38a3, Crocc, ZNF839, Bckdha, Man2a2, Siae, A4galt, Paqr6, Pcdhb15, Pex11g, Fkbp8, Gpr173, Gjb2, Slc44a2, Olfml1, Ptprk, Fads2, Pnliprp1,
Ptgr2, Hook2, Shroom1, Aldh3b1, Olfml2b, Stox1, Loxl3, Egflam, Dixdc1, Mapk4, Wdr19, Kmt5c, Zfp423, Cdh8, Ccdc191, Gas1, Rlbp1, Igsf10, Tyro3, Lima1, Mims2, Dpp7, Nfib, Gba1, Tmem94,
Nynrin, Gask1a, Hsd17b8, Wwp2, Slc44a4, Adora2a, Wdr6, Traf3ip3, Itgbl1, Slc67a2, Lix1l, SPATA31F1, Csad, Rab17, Bcas3, Zfp608, Rwdd3, Isl2, Pde4a, Dmac2l, Pacs1, Ephx2, Ivd, Ccdc8, Pbxip1,
Zfhx4, Inpp4b, Abtb1, Vwc2, Cpt1c, Strc, Rnf167, Cntnap4, Dcp1b, Tent5c, Zer1, Colec12, Trpv2, Lmntd1, Gpr19, Atp7b, Wnt7a, Tpm2, Fancg, Ntn3, Mif, Mip, Tmem184a, Grm4, Maml2,
Robo2, Nfia, Thra, Gipr, Ppdpf, Kcnh6, Fgfr3, Galm, Sumo3, Dgki, KIAA1755, Ypel4, Matk, C1qc, Itga8, Chid1, Cacnb1, Etnk2, Megf8, Ddit4l, Tmprss6, Slit3, Tvp23a, Hs3st6, Enho,
Cd276, Sertad4, Gprc5c, Ccdc159, Slc25a1, Morn2, Pcdhb14, Mks1, Pdgfc, Kif19a, Rab11fip4, Samd14, Pkig, Sdhc, Fat4, Fam43a, Sh3pxd2a, Ca14, Neil1, Prickle4, Hadh, Tspan18, Mn1, Mturn, Ctsd,
Gpr153, Selenom, Cacnb3, Tor4a, Hif3a, Sema4g, Crip1, Postn, Borcs8, Fam3a, Rorc, Tbx18, Myzap, Fam114a1, Kif16b, Adamts17, B4galnt3, Zfp521, Vps35l, Susd5, Ptpn13, Camk1, Pold4, Mycbpap, Zdhhc1,
Chst5, Hemk1, Adgra2, Cyb561a3, Mrpl14, Rab13, Trerf1, Ppox, Castor1, Cdkn1c, Creld1, Taf6l, Sash1, Axin2, Trhde, Thrb, Ift70b, Bad, Aldh3a1, Ctsa, Igsf9, Nek8, As3mt, Fcgrt, Ccdc13,
Ptpn6, Tm7sf3, Map2k6, Large2, ADH1C, C1qa, Fbxo44, Sh3d19, Pcdh18, Itm2c, Sdsl, Ckb, Flt3l, Tanc1, Atg10, Ddt, Sp5, Hpn, Rad51b, Rnf144b, Atp9a, Bcat2, St6galnac3, Tmem40, Pih1d1,
Lingo4, Pipox, Itpr2, Padi2, Speg, Bmf, Ift172, Atosa, Tef, Gdpd3, Klc3, Arrdc1, Efemp1, Trak1, Fgf11, Aldoc, Spon2, Tmem254, Inppl1, Pnkd, Pla2r1, Lyplal1, Ccl27a, Ssbp3, Dhx35,
Bmper, Gjb6, Cdc42ep5, Mgmt, Arsa, Scube3, B3gnt9, Mbtps1, Pde11a, Phyh, Slit2, Syt10, Ttc12, Il17rb, Fgfrl1, Ccdc148, Asic2, Reps2, Per3, Tulp2, Sox2, Fancd2, Tspan9, Lfng, Fzd9,
Rcn3, Pou6f1, Poglut3, Gria3, Selenoh, Spata24, Plxnb1, Sord, Capn6, Vwa2, Map3k20, Frmd4b, Gatd3a, Etv1, Tgfb2, Cryl1, S100a4, Wipf3, Serf2, Capg, Cgn, Plcxd1, Gmppa, Cybrd1, Thbs3,
St8sia2, Bmp7, Triobp, Ddost, Ccdc28b, Dyrk1b, Adcy4, Dlg4, Il17rc, Mtmr11, Arhgef28, Grhpr, Megf6, Izumo4, Bphl, Lyl1, Ankrd24, Meak7, Plce1, Pheta2, Aldh2, Txnip, Snn, Pkm, Clic5,
Tmem107, Dusp19, Enpp1, Hspb2, Fam171a2, Chst11, Hip1, Dpysl2, Mgarp, Plod1, Prdx2, Pdgfra, Nadsyn1, Vill, Chrna10, Nckap1, Fes, Crocc2, Tmem98, Slc2a10, Sirt4, Mrpl54, Rgl2, Ctso, Anxa6,
Vegfb, Tenm4, Cdh13, Sigirr, Dnpep, Apln, Nr3c2, Ift140, Ddb2, Adamts15, Tpi1, Zmym6, Tmem53, Pcca, Apobec2, Kcnj11, Lhx3, Nnt, Pbx2, Gsdmd, Adamtsl1, Meltf, Nagk, Adamts12, Plcb3,
Dzip1, Tmem14a, Fgfr2, Hexb, Mxra8, Nod1, Gpr37, Ecel1, Amt, Sox6, Gprin2, Anp32a, Gpr108, Arhgef9, Ctdsp2, Daam2, Flad1, Dhrs1, Lrtm2, Acy3, Alpk1, Zbtb4, Zcchc18, Oaz2, Def6,
Phyhd1, Tcaf1, Unc5b, Dnase2a, Synj2, Nt5c2, Elmo3, Baiap2l2, Agt, Tmem164, Pafah2, Fbln2, Btd, Aifm3, Pamr1, Pnpla6, Mamstr, Idh2, Cog7, Myadm, Glmp, Csrp1, Mtss1, Unc119, Ctsz,
Cfap96, Mllt6, Ucp2, Prrt1b, Dbp, Nherf1, Rspo2, Cdh6, Acp7, Gstz1, Dennd2b, Fuca1, Mpp2, Rapgef3, Ca9, Kctd14, Msi2, Efna4, Lig1, Slc8a2, Ptprd, Ypel2, Slc16a8, Sox5, Parpbp,
Tenm2, Adamts2, Cul9, Ndrg2, Exoc4, Dpyd, Auts2, Lamtor1, Gpc2, 2900026A02Rik, Maged2, Pdcd4, Slc43a2, Slc43a3, Khnyn, Cysrt1, Pgpep1, Spats2l, Trim16, Dach1, Rgma, Sirpa, Afap1l1, Pknox2, Crip2,
Rph3al, Arhgef19, Efcab12, Lrfn2, Znhit1, Rps6ka1, Ramp3, Myl9, Kcp, Rbpjl, Cimap1c, Foxq1, Zmynd8, Rab36, Enpp3, Uros, Ech1, Numa1, Pyroxd2, Hsd17b11, Sox8, Foxo4, Cox7a1, Kank1, Slc9d1,
Slc44a3, Spice1, Anpep, Rab3d, Hoxa2, Vgll4, Slc25a23, Boc, Galt, Tceal3, Pld2, Gpr179, Maged1, Prnp, Tom1l2, Maml3, Myo5c, Efs, Pacsin3, Zfp618, Acad10, Tle5, Plcxd3, Bahcc1, Mrgprf,
Tmem37, Pdlim2, Lrrc75b, Shd, Grid2ip, Ttc38, Grn, Shisa7, Cfp, Armh4, Pnma8b, Kdelr1, Glb1, Lrrc36, Ophn1, Cdk5rap3, Ptprs, Trpm4, Rcsd1, Zhx2, Il11ra1, Myo7a, Grk3, Mcf2l, Cldn14,
Kctd12, Dlc1, Mmp14, Hid1, Slc27a3, Oxct1, Fbxo27, Rgs12, Acp2, Dock8, Ssc4d, Atf7ip, Kif9, Igf1r, Il18, Bmp3, Tmem9, Lrrc56, Prob1, Sardh, Phka2, Lurap1, Gli2, Rin2, Fam234a,
Tmeff2, Gnao1, Rnf135, Ctf1, C1qb, Mpst, Cspg4, Rnf122, Ascc1, Tjp3, Zfp467, Vmac, Cmtm5, Limd2, Sdk2, Naga, Cstpp1, Arhgef25, Dync2i2, Pnpla7, Agtrap, Cox4i2, Zbtb16, Hexa, Mfap2,
Bdh1, Itga9, Ldlrad3, Smarcd3, Tle2, Fam131a, Prickle2, Lmtk3, L3hypdh, Smarca2, Neurl1b, Chrd, Gabra1, Ccdc85a, Btg2, Ssbp4, Pou3f3, Fblim1, Tnfsf13, Rnft2, Nrbp2, Pcolce, Crispld1, Dhx34, Ebf4,
Map4k2, Aga, Erg, Septin5, Igfbp2, Mpnd, Evpl, Ldhd, Zfp532, Sall3, Ace, Susd4, Pdk2, Naglu, Smoc1, Cped1, Ssc5d, Maob, Txndc15, Pld1, Coxfa4l2, Tctn1, Mettl27, C1qtnf6, Polr3gl,
Ednra, Marcksl1, Gfi1, Rab3il1, Otol1, Rftn2, Bgn, Rfx5, Eya2, Cc2d2a, Stag3, Nrep, Acrbp, Ogdhl, Hlf, Abhd4, Pcsk2, Slc1a2, Rhov, Degs2, Lpp, Tcerg1l, Cgnl1, Abhd14b, Irx3,
Lzts1, Pygb, Inha, Bsg, Tuba1a, Rbms3, Rarg, Dcaf8, Tpp1, Tmem63a, Tafa3, Plppr3, Fam107a, Cldn6, Rag1, Sema3f, Cacna1e, Nkain2, Tbx2, Snx32, Marcks, Entpd3, Zc3h6, Igfbp5, Vangl2,
Fn1, Rnf180, Coq9, Tmem176a, Cfap300, Ppib, Cope, Ctc1, Gamt, Rdm1, Fabp7, Alg12, Dkk3, Zfp503, Bmp4, Rcn1, Mfsd1, Agtr2, Rec8, Ldb2, Calm3, Cfap74, Eps8l1, Syt1, Pde1b,
Exoc3l4, Gpr162, Lamc1, Sema5b, Sncaip, Cdo1, ZNF648, Sesn3, Pfkl, Kazald1, Lmod1, Phpt1, Fkbp9, Inava, Ypel3, Ephx1, Colgalt2, Ergic3, Abat, Ca11, Kif6, Adss1, Ndnf, Spint2, Pgm5,
Foxf2, Wnt5a, Zfand1, Zmym3, Ldaf1, Pxylp1, Adamts7, Zfr2, Mta3, Evc, Lrp1, Cubn, Syne4, Rxfp3, Lmo3, Cracr2b, Phf21a, Vsir, Sned1, Fkbp10, Olfm1, Enox2, Slc16a3, Adam11, Kndc1,
Smim20, Palm, Scml4, Klhl14, Pdzrn4, Nsun7, Lrrc38, Tmem35b, Ift122, Tst, Pde1c, Cntn6, Col27a1, Adcy8, Chchd6, Eogt, Pik3r1, Efhd1, Cdc25b, Espnl, Smpd1, Klhdc8b, Ptgfrn, Dcxr, Unc5c,
H2az2, Aass, Nfic, Paqr8, Htr1b, Frat1, Pde3a, Ing4, Tm7sf2, Ctsf, Cux2, Gfra2, Lnx1, P3h4, Gucy1a1, Slc30a10, Srpx, Notch1, Wipi1, Tcaf2, Tead2, Celsr1, Rflna, Gal3st4, Gnai2,
Aoc3, Stk36, Notch3, Radil, Crat, Lmo1, Tnfrsf18, Otog, Fzd2, Smtnl2, Kat2b, Galk1, Ttll6, Lsp1, Azin2, Hps1, Kirrel3, G0s2, Cfap44, Grb7, Uckl1, Sil1, Angptl1, Tppp3, Bco2,
ZNF395, Gabrb2, Pomgnt2, Cd248, Primpol, Morn4, Cnn2, Pdzrn3, Nfe2, Mccc2, Clmn, Arid1b, Cd81, Six5, Oprk1, Trappc6a, Epn3, Dtx3, Aldoa, Ldlrad4, Il17rd, Creb3l4, Mmp11, Efnb3, Itpr1,
Pccb, Tmem204, Lrrc17, Mxd4, Mfng, Drc10, Apcdd1, Hhla1, Clec14a, Usp11, Klf12, Mapk3, Tns3, Tmem132c, Npas3, Lrrc4c, Dnah1, Flrt1, Col4a6, Mgat5b, Arl2, Rasl10b, Cyb5r3, Galns, Dglucy,
Slc8a3, Ush1c, Acvrl1, Ptprf, Pou4f3, Nfatc4, Draxin, Myh6, Negr1, Itga10, Srgap3, Tmem229b, Gaa, Shc1, Tifa, Tmem141, Mrc2, Cyp26b1, Plppr5, Tafa1, Kptn, Slc16a2, Myh7b, Wbp1, Smim1,
Tapbp, Gsn, Serpine2, Fads1, Stat5b, Arhgef6, Adnp2, Ksr1, Nfix, Chdh, Tmem106c, Chd4, Ddah2, Mocos, Flywch2, Slc48a1, Pxmp4, Cd99l2, Cdhr4, Smarcal1, Pink1, Dpysl4, Bcl9l, Fam3d, Cox6b2,
Tmem176b, Nrde2, Mlec, Asap3, Decr2, Glt8d1, Camk1g, Mapk13, Tmem151b, Nlrx1, Vstm4, Prrg3, Rnd2, Cryz, Dap, Clic6, Gpc6, Kdelr3, Cercam, Pex6, Unc93b1, Spire2, Srcin1, Calr, Tril,
Aox1, Clybl, Tert, Mapk15, Agbl5, Il17re, Sfrp1, Acot11, Plxnb2, E2f2, Slpi, Lrp4, Pdzd7, Stra6, Erln, Hvcn1, Oxld1, Naprt, Cbx6, Mindy4, Prr36, Mfap4, Mad2l2, St6galnac6, Tmtc1,
Rnf43, Scara3, Tmcc2, Ccr10, Glb1l, Bace2, Aldh7a1, Serinc2, Rnf112, Eefsec, Sbsn, Trappc9, Hecw2, Wdr86, Cldn8, Grid1, Abca7, Pick1, Tnrc18, Ldb1, Galnt7, Pygl, Scrn1, Sfrp2, Mycl,
Gng7, Smim5, Lmntd2, Nde1, Arap1, Anapc13, Lef1, Noxo1, Oxsr1, Smim19, Cyth1, Rasgrp3, Chd3, Acaa2, Lrrn1, Espn, Eid1, Igf2, Clmp, Vps37d, Cln6, Rras, Plekhn1, Fam234b, Slc2a4,
Abcc3, Rbbp8nl, Snx22, Mylk, Gxylt2, Tmem45a, Cntn3, Foxp2, Aldh4a1, Parm1, Tmem44, Rasa4, Rbms2, Rnf144a, Adcy5, Armh1, P3h3, Islr, Slc67a1, Mybpc1, Fgd2, Msln, Mpped2, Sobp, Mfge8,
Scara5, Gtf2i, Tle6, Plpp4, Renbp, Rab30, Pafah1b3, Stx16, Pcdhga4, Adamts9, Plppr2, Btbd17, Sspn, Rhobtb1, Ndp, Mdfi, Igdcc3, Aspg, Sorcs3, Commd4, Dapk2, Ptpru, Gper1, Ncapd2, Cald1,
Tafazzin, Rgs6, Sft2d2, Rnasel, Acsf2, Khk, Tsku, Mif4gd, Use1, Otor, Itgb5, ISOC2, Sec16b, St3gal4, Nipal3, Ikbke, Cacna1g, S100b, Ttyh1, Igdcc4, Abcg2, Klhdc7b, Hacl1, Smo, Aff3,
Ago1, Tmem205, Ankrd13d, Poll, Tnrc6b, Sptb, Plxdc2, Thap3, Lpin1, Blvrb, Tmem252, Zfp704, Cfap70, ZNF221, Shank2, Oplah, Abca9, Plcb2, Noxa1, Atg7, Fli1, Camkv, Matn4, Sox13, Smad6,
Praf2, Pitpnm2, Plscr4, Idua, Prrt2, Adra2c, Tlr5, Emilin1, Pth1r, Ubxn11, Cdk19, Cand2, Gpx7, Sgce, Eno3, Efemp2, Slc46a1, Mansc1, Porcn, Arsi, Arsg, Ppp1r14a, Tesc, Cacng7, Copz2,
Shisa4, Fam20a, Pigv, Irx5, Rgs11, Hdac11, Plch2, Pdgfrb, SERHL2, Fbxl20, Sertad3, Tcea3, Slc2a12, Ncald, Tspoap1, Pgap2, Ephb4, Rcor2, Tmem256, Rnf152, Rab15, Ntpcr, Serpinh1, Obsl1, Sema6c,
Pik3ip1, Pfkm, Gab1, Npr2, Zbtb47, Igsf8, Npffr2, Syngap1, Cnnm2, Gstt1

Study: GSE158431
